Organism: Homo sapiens
Source: Harmonizome dataset LINCS L1000 CMAP Signatures of Differentially Expressed Genes for Small Molecules
Set type: small molecule perturbation
Association: gene-small molecule associations by differential expression of gene following small molecule perturbation
Measurement: gene expression by L1000 assay

Increased expression (65):
- 1060P11.3
- A2M (alpha-2-macroglobulin)
- AKR1C3 (aldo-keto reductase family 1 member C3)
- APLP2 (amyloid beta precursor like protein 2)
- AQP1 (aquaporin 1 (Colton blood group))
- ARHGEF3 (Rho guanine nucleotide exchange factor 3)
- C4BPA (complement component 4 binding protein alpha)
- CDKN1A (cyclin dependent kinase inhibitor 1A)
- CGA (glycoprotein hormones, alpha polypeptide)
- CHI3L1 (chitinase 3 like 1)
- CIB1 (calcium and integrin binding 1)
- CLU (clusterin)
- CSGALNACT1 (chondroitin sulfate N-acetylgalactosaminyltransferase 1)
- DACH1 (dachshund family transcription factor 1)
- DDB2 (damage specific DNA binding protein 2)
- DNAJB6 (DnaJ heat shock protein family (Hsp40) member B6)
- DPP4 (dipeptidyl peptidase 4)
- FLNB (filamin B)
- FOLR1 (folate receptor alpha)
- FUCA1 (alpha-L-fucosidase 1)
- GSN (gelsolin)
- H1-2 (H1.2 linker histone, cluster member)
- H2AC6 (H2A clustered histone 6)
- H2AC8 (H2A clustered histone 8)
- H2BC12 (H2B clustered histone 12)
- H2BC12L (H2B clustered histone 12 like)
- H2BC21 (H2B clustered histone 21)
- H2BC4 (H2B clustered histone 4)
- H2BC5 (H2B clustered histone 5)
- H2BC6 (H2B clustered histone 6)
- H2BC7 (H2B clustered histone 7)
- H2BC8 (H2B clustered histone 8)
- HEBP1 (heme binding protein 1)
- ID1 (inhibitor of DNA binding 1)
- IL13RA2 (interleukin 13 receptor subunit alpha 2)
- ITM2C (integral membrane protein 2C)
- ITPR3 (inositol 1,4,5-trisphosphate receptor type 3)
- LAPTM5 (lysosomal protein transmembrane 5)
- MALL (mal, T cell differentiation protein like)
- MAP3K5 (mitogen-activated protein kinase kinase kinase 5)
- MET (MET proto-oncogene, receptor tyrosine kinase)
- MMP7 (matrix metallopeptidase 7)
- MTUS1 (microtubule associated scaffold protein 1)
- MYOF (myoferlin)
- NMT2 (N-myristoyltransferase 2)
- NTRK2 (neurotrophic receptor tyrosine kinase 2)
- ORM1 (orosomucoid 1)
- PCP4 (Purkinje cell protein 4)
- PHKG2 (phosphorylase kinase catalytic subunit gamma 2)
- PLAC8 (placenta associated 8)
- PON3 (paraoxonase 3)
- PRKACB (protein kinase cAMP-activated catalytic subunit beta)
- PRKCH (protein kinase C eta)
- PSD3 (pleckstrin and Sec7 domain containing 3)
- SAT1 (spermidine/spermine N1-acetyltransferase 1)
- SELENOP (selenoprotein P)
- SEPTIN10 (septin 10)
- SLC39A8 (solute carrier family 39 member 8)
- SORL1 (sortilin related receptor 1)
- SPP1 (secreted phosphoprotein 1)
- SPTBN1 (spectrin beta, non-erythrocytic 1)
- SQOR (sulfide quinone oxidoreductase)
- SRGN (serglycin)
- TCIM (transcriptional and immune response regulator)
- TSC22D1 (TSC22 domain family member 1)

Decreased expression (60):
- NIBAN1 (niban apoptosis regulator 1)
- PHLDA1 (pleckstrin homology like domain family A member 1)
- PYCR1 (pyrroline-5-carboxylate reductase 1)
- SERPINB2 (serpin family B member 2)
- RELB (RELB proto-oncogene, NF-kB subunit)
- NREP (neuronal regeneration related protein)
- TBX2 (T-box transcription factor 2)
- GAS1 (growth arrest specific 1)
- CFLAR (CASP8 and FADD like apoptosis regulator)
- ACTG2 (actin gamma 2, smooth muscle)
- VCAN (versican)
- RRS1 (regulator of ribosome synthesis 1)
- AK4 (adenylate kinase 4)
- AMIGO2 (adhesion molecule with Ig like domain 2)
- PTGER3 (prostaglandin E receptor 3)
- MOK (MOK protein kinase)
- KRT14 (keratin 14)
- RRM2 (ribonucleotide reductase regulatory subunit M2)
- RGS4 (regulator of G protein signaling 4)
- RABGGTB (Rab geranylgeranyltransferase subunit beta)
- LDLR (low density lipoprotein receptor)
- SLC16A7 (solute carrier family 16 member 7)
- DACT1 (dishevelled binding antagonist of beta catenin 1)
- TUBB6 (tubulin beta 6 class V)
- STC2 (stanniocalcin 2)
- SQLE (squalene epoxidase)
- IGFBP5 (insulin like growth factor binding protein 5)
- ICAM1 (intercellular adhesion molecule 1)
- EGR1 (early growth response 1)
- NOP56 (NOP56 ribonucleoprotein)
- HMGCS1 (3-hydroxy-3-methylglutaryl-CoA synthase 1)
- GBP1 (guanylate binding protein 1)
- EGR2 (early growth response 2)
- MYC (MYC proto-oncogene, bHLH transcription factor)
- FABP5 (fatty acid binding protein 5)
- COL6A2 (collagen type VI alpha 2 chain)
- FAS (Fas cell surface death receptor)
- INSIG1 (insulin induced gene 1)
- COL6A1 (collagen type VI alpha 1 chain)
- CCL2 (C-C motif chemokine ligand 2)
- CYB5A (cytochrome b5 type A)
- TFRC (transferrin receptor)
- SRSF2 (serine and arginine rich splicing factor 2)
- CHMP4A (charged multivesicular body protein 4A)
- THY1 (Thy-1 cell surface antigen)
- HSPB6 (heat shock protein family B (small) member 6)
- SFRP1 (secreted frizzled related protein 1)
- SLC7A5 (solute carrier family 7 member 5)
- ADGRL2 (adhesion G protein-coupled receptor L2)
- EREG (epiregulin)
- INHBA (inhibin subunit beta A)
- FADS1 (fatty acid desaturase 1)
- LMCD1 (LIM and cysteine rich domains 1)
- HILPDA (hypoxia inducible lipid droplet associated)
- COL1A1 (collagen type I alpha 1 chain)
- RUBCNL (rubicon like autophagy enhancer)
- THBS1 (thrombospondin 1)
- DLC1 (DLC1 Rho GTPase activating protein)
- MARCKS (myristoylated alanine rich protein kinase C substrate)
- VEGFA (vascular endothelial growth factor A)

Gene set: BRD-K99545815_PF-562271_HA1E_24_h_3.33_um
